beta-escin-3890
Homo sapiens, Harmonizome dataset CMAP Signatures of Differentially Expressed Genes for Small Molecules

Set type: small molecule perturbation
Association: gene-small molecule associations by differential expression of gene following small molecule perturbation
Measurement: gene expression by microarray

Increased expression (100):
PLD1, POFUT1, ZNF304, BMP5, TMEM158, TASL, LILRB3, COL5A2, KLF12, SLC13A2, FST, MAPK8IP3, CDC25C, CEP41, ZNF154, PHLDA1, SLC30A3, MDM2, BIRC3, NOTCH3, BDKRB2, SDC2, RNF17, CLEC4M, ATP2B4,
MTMR1, KCNIP1, ARID5A, POM121L9P, NR4A1, PARVA, KCNMB2, ZNF639, KRT8, FOS, NRF1, CYP27A1, CYLC1, PDE4DIP, IRF8, TLR2, FAM182B, AMBP, NR4A2, NR6A1, TIMP3, IFIT1, TNFAIP3, ELOVL2, MACF1,
EPN1, PCDH17, CGA, SLC43A3, H4C5, LOC100131510, PTGIS, ABCA7, CSGALNACT1, ARVCF, ARSD, NR4A3, PLA2G6, CDC42, TIMELESS, ERO1B, TSPY1, DUSP4, ARHGAP1, DLC1, BMP15, MIER2, ADM2, LTC4S, DGKQ,
RCAN1, IL6ST, MT1E, ENTPD3, VWA5A, GSK3A, KLRB1, PPARD, PNPLA4, IRF4, MORC1, RPS4Y1, ATF5, CDKN2A, TTLL5, RHOH, MTCL2, CAMKK2, MEF2C, GEM, KLHL28, INKA2, WNT5A, PDE4A, SNPH

Decreased expression (100):
- ABHD4 (abhydrolase domain containing 4, N-acyl phospholipase B)
- ACADS (acyl-CoA dehydrogenase short chain)
- ADTRP (androgen dependent TFPI regulating protein)
- AKAP12 (A-kinase anchoring protein 12)
- ANKRD26 (ankyrin repeat domain 26)
- ATP7B (ATPase copper transporting beta)
- ATP8B2 (ATPase phospholipid transporting 8B2)
- C5AR1 (complement C5a receptor 1)
- CAMKMT (calmodulin-lysine N-methyltransferase)
- CARD8 (caspase recruitment domain family member 8)
- CCDC71 (coiled-coil domain containing 71)
- CCP110 (centriolar coiled-coil protein 110)
- CDK3 (cyclin dependent kinase 3)
- CEP97 (centrosomal protein 97)
- CHPF (chondroitin polymerizing factor)
- CHRNA6 (cholinergic receptor nicotinic alpha 6 subunit)
- CNR2 (cannabinoid receptor 2)
- CYP26A1 (cytochrome P450 family 26 subfamily A member 1)
- DDX51 (DEAD-box helicase 51)
- DFFB (DNA fragmentation factor subunit beta)
- DHRS3 (dehydrogenase/reductase 3)
- DNAJC28 (DnaJ heat shock protein family (Hsp40) member C28)
- DOC2A (double C2 domain alpha)
- DUSP2 (dual specificity phosphatase 2)
- DZANK1 (double zinc ribbon and ankyrin repeat domains 1)
- ECHDC2 (enoyl-CoA hydratase domain containing 2)
- EEF1AKMT3 (EEF1A lysine methyltransferase 3)
- EHMT1 (euchromatic histone lysine methyltransferase 1)
- EPHX2 (epoxide hydrolase 2)
- ERCC2 (ERCC excision repair 2, TFIIH core complex helicase subunit)
- FAM110B (family with sequence similarity 110 member B)
- FGL1 (fibrinogen like 1)
- FZD4 (frizzled class receptor 4)
- GABBR1 (gamma-aminobutyric acid type B receptor subunit 1)
- GCNT2 (glucosaminyl (N-acetyl) transferase 2 (I blood group))
- GEMIN8 (gem nuclear organelle associated protein 8)
- GPR27 (G protein-coupled receptor 27)
- GPX2 (glutathione peroxidase 2)
- GRTP1 (growth hormone regulated TBC protein 1)
- GSTM2 (glutathione S-transferase mu 2)
- H3C6 (H3 clustered histone 6)
- HDAC11 (histone deacetylase 11)
- HIVEP3 (HIVEP zinc finger 3)
- HSPA1L (heat shock protein family A (Hsp70) member 1 like)
- IFT140 (intraflagellar transport 140)
- IL12RB1 (interleukin 12 receptor subunit beta 1)
- IQSEC2 (IQ motif and Sec7 domain ArfGEF 2)
- ITGA3 (integrin subunit alpha 3)
- KDM8 (lysine demethylase 8 (putative))
- KIAA0319L (KIAA0319 like)
- KIF13B (kinesin family member 13B)
- KLF2 (KLF transcription factor 2)
- KLHL25 (kelch like family member 25)
- LGALS4 (galectin 4)
- LRP5L (LDL receptor related protein 5 like (pseudogene))
- LYL1 (LYL1 basic helix-loop-helix family member)
- MAP2 (microtubule associated protein 2)
- MICOS10P1 (MICOS10 pseudogene 1)
- MINDY3 (MINDY lysine 48 deubiquitinase 3)
- NCALD (neurocalcin delta)
- NECTIN3 (nectin cell adhesion molecule 3)
- NOL10 (nucleolar protein 10)
- OR7E47P (olfactory receptor family 7 subfamily E member 47 pseudogene)
- P2RY6 (pyrimidinergic receptor P2Y6)
- PCDHB13 (protocadherin beta 13)
- PIBF1 (progesterone immunomodulatory binding factor 1)
- PLCD1 (phospholipase C delta 1)
- PLD2 (phospholipase D2)
- PLEKHA6 (pleckstrin homology domain containing A6)
- POLL (DNA polymerase lambda)
- PORCN (porcupine O-acyltransferase)
- PPARG (peroxisome proliferator activated receptor gamma)
- PPIP5K1 (diphosphoinositol pentakisphosphate kinase 1)
- PRMT7 (protein arginine methyltransferase 7)
- RCN1 (reticulocalbin 1)
- RIN1 (Ras and Rab interactor 1)
- RLN1 (relaxin 1)
- RPL13P5 (ribosomal protein L13 pseudogene 5)
- SCUBE2 (signal peptide, CUB domain and EGF like domain containing 2)
- SENP7 (SUMO specific peptidase 7)
- SLC12A5 (solute carrier family 12 member 5)
- SLC22A4 (solute carrier family 22 member 4)
- SLC44A1 (solute carrier family 44 member 1)
- SOAT2 (sterol O-acyltransferase 2)
- SOBP (sine oculis binding protein homolog)
- SPINK4 (serine peptidase inhibitor Kazal type 4)
- SPRYD7 (SPRY domain containing 7)
- STAB2 (stabilin 2)
- TAB1 (TGF-beta activated kinase 1 (MAP3K7) binding protein 1)
- TAOK1 (TAO kinase 1)
- TBC1D19 (TBC1 domain family member 19)
- TBC1D2 (TBC1 domain family member 2)
- TGFB1I1 (transforming growth factor beta 1 induced transcript 1)
- TM6SF1 (transmembrane 6 superfamily member 1)
- TMUB2 (transmembrane and ubiquitin like domain containing 2)
- TPK1 (thiamin pyrophosphokinase 1)
- VAX2 (ventral anterior homeobox 2)
- VWA1 (von Willebrand factor A domain containing 1)
- XRCC1 (X-ray repair cross complementing 1)
- ZNF8 (zinc finger protein 8)
